# CPC016 ASC 24H-amodiaquin dihydrochloride dihydrate-10.0

Organism: Homo sapiens
Source: Enrichr library LINCS L1000 Chem Pert
Set type: genes differentially expressed after treatment with a drug or compound
Resource: https://clue.io/

Up-regulated or higher (103):
- CNOT6 (CCR4-NOT transcription complex subunit 6)
- APOOL (apolipoprotein O like)
- HAGH (hydroxyacylglutathione hydrolase)
- ARHGAP25 (Rho GTPase activating protein 25)
- CRBN (cereblon)
- DTL (denticleless E3 ubiquitin protein ligase adapter)
- ABCA5 (ATP binding cassette subfamily A member 5)
- FCGR2C (Fc gamma receptor IIc (gene/pseudogene))
- CRYZ (crystallin zeta)
- AKAP13 (A-kinase anchoring protein 13)
- DSN1 (DSN1 component of MIS12 kinetochore complex)
- CUL9 (cullin 9)
- AHR (aryl hydrocarbon receptor)
- CROCC (ciliary rootlet coiled-coil, rootletin)
- ST6GALNAC2 (ST6 N-acetylgalactosaminide alpha-2,6-sialyltransferase 2)
- GATA3 (GATA binding protein 3)
- DDR1 (discoidin domain receptor tyrosine kinase 1)
- IMPDH1 (inosine monophosphate dehydrogenase 1)
- ATP6V1D (ATPase H+ transporting V1 subunit D)
- NQO2 (N-ribosyldihydronicotinamide:quinone dehydrogenase 2)
- COL10A1 (collagen type X alpha 1 chain)
- CALM1 (calmodulin 1)
- CRELD2 (CRELD disulfide isomerase 2)
- ANXA11 (annexin A11)
- ATRX (ATRX chromatin remodeler)
- FAM149B1 (family with sequence similarity 149 member B1)
- NMT1 (N-myristoyltransferase 1)
- CHST10 (carbohydrate sulfotransferase 10)
- PHKA1 (phosphorylase kinase regulatory subunit alpha 1)
- CDC27 (cell division cycle 27)
- ARF6 (ARF GTPase 6)
- LPAR2 (lysophosphatidic acid receptor 2)
- CTRB2 (chymotrypsinogen B2)
- WASHC3 (WASH complex subunit 3)
- NTHL1 (nth like DNA glycosylase 1)
- ACOX3 (acyl-CoA oxidase 3, pristanoyl)
- NREP (neuronal regeneration related protein)
- CEP97 (centrosomal protein 97)
- DNAJC9 (DnaJ heat shock protein family (Hsp40) member C9)
- VPS72 (vacuolar protein sorting 72 homolog)
- PIK3C3 (phosphatidylinositol 3-kinase catalytic subunit type 3)
- DYNLT1 (dynein light chain Tctex-type 1)
- BSPRY (B-box and SPRY domain containing)
- PRPF4 (pre-mRNA splicing tri-snRNP complex factor PRPF4)
- ZNF83 (zinc finger protein 83)
- CCND2 (cyclin D2)
- RMC1 (regulator of MON1-CCZ1)
- TAF7L (TATA-box binding protein associated factor 7 like)
- DDAH1 (dimethylarginine dimethylaminohydrolase 1)
- GAPDH (glyceraldehyde-3-phosphate dehydrogenase)
- CALCRL (calcitonin receptor like receptor)
- F7 (coagulation factor VII)
- NRG1 (neuregulin 1)
- ACHE (acetylcholinesterase (Yt blood group))
- ADGRE5 (adhesion G protein-coupled receptor E5)
- AURKA (aurora kinase A)
- BCL7A (BAF chromatin remodeling complex subunit BCL7A)
- TEDAR (terminal epidermal differentiation associated RNA)
- NISCH (nischarin)
- DTNA (dystrobrevin alpha)
- FOXO3 (forkhead box O3)
- MARS1 (methionyl-tRNA synthetase 1)
- APBB2 (amyloid beta precursor protein binding family B member 2)
- BCR (BCR activator of RhoGEF and GTPase)
- CYP3A43 (cytochrome P450 family 3 subfamily A member 43)
- KLHL20 (kelch like family member 20)
- ADCY2 (adenylate cyclase 2)
- SMARCC1 (SWI/SNF related BAF chromatin remodeling complex subunit C1)
- ZNF395 (zinc finger protein 395)
- TBXA2R (thromboxane A2 receptor)
- GNAT1 (G protein subunit alpha transducin 1)
- AK2 (adenylate kinase 2)
- CBFA2T2 (CBFA2/RUNX1 partner transcriptional co-repressor 2)
- CYP2A6 (cytochrome P450 family 2 subfamily A member 6)
- CACNA1G (calcium voltage-gated channel subunit alpha1 G)
- NR0B2 (nuclear receptor subfamily 0 group B member 2)
- ADRB3 (adrenoceptor beta 3)
- CALM3 (calmodulin 3)
- NUP188 (nucleoporin 188)
- HAVCR1 (hepatitis A virus cellular receptor 1)
- CNDP2 (carnosine dipeptidase 2)
- BID (BH3 interacting domain death agonist)
- AP3D1 (adaptor related protein complex 3 subunit delta 1)
- R3HDM4 (R3H domain containing 4)
- AIMP2 (aminoacyl tRNA synthetase complex interacting multifunctional protein 2)
- NFIB (nuclear factor I B)
- MPP3 (MAGUK p55 scaffold protein 3)
- PLSCR3 (phospholipid scramblase 3)
- TXNRD1 (thioredoxin reductase 1)
- BZW1 (basic leucine zipper and W2 domains 1)
- RRP1B (ribosomal RNA processing 1B)
- KCTD12 (potassium channel tetramerization domain containing 12)
- SEC23A (SEC23 homolog A, COPII component)
- HADHB (hydroxyacyl-CoA dehydrogenase trifunctional multienzyme complex subunit beta)
- DDX18 (DEAD-box helicase 18)
- FGA (fibrinogen alpha chain)
- KNOP1 (lysine rich nucleolar protein 1)
- IFNA2 (interferon alpha 2)
- FAM107A (family with sequence similarity 107 member A)
- NR0B1 (nuclear receptor subfamily 0 group B member 1)
- ZNF821 (zinc finger protein 821)
- CYP2A7 (cytochrome P450 family 2 subfamily A member 7)
- PI3 (peptidase inhibitor 3)

Down-regulated or lower (91):
- HEMK1 (HemK methyltransferase 1, mitochondrial release factors N(5)-glutamine)
- KIAA0509
- NUCB2 (nucleobindin 2)
- SRCAP (Snf2 related CREBBP activator protein)
- PTPN21 (protein tyrosine phosphatase non-receptor type 21)
- ITPK1 (inositol-tetrakisphosphate 1-kinase)
- NALF2 (NALCN channel auxiliary factor 2)
- ATP6V1F (ATPase H+ transporting V1 subunit F)
- MAPT (microtubule associated protein tau)
- GOLPH3 (golgi phosphoprotein 3)
- ASGR2 (asialoglycoprotein receptor 2)
- EDNRA (endothelin receptor type A)
- CRY2 (cryptochrome circadian regulator 2)
- ALOX5AP (arachidonate 5-lipoxygenase activating protein)
- ACOX1 (acyl-CoA oxidase 1)
- MTMR2 (myotubularin related protein 2)
- DCPS (decapping enzyme, scavenger)
- NOX1 (NADPH oxidase 1)
- ADAMTS7 (ADAM metallopeptidase with thrombospondin type 1 motif 7)
- ATP2B3 (ATPase plasma membrane Ca2+ transporting 3)
- TMEM109 (transmembrane protein 109)
- RBPJ (recombination signal binding protein for immunoglobulin kappa J region)
- KATNA1 (katanin catalytic subunit A1)
- FGFR2 (fibroblast growth factor receptor 2)
- HYAL4 (hyaluronidase 4)
- AAK1 (AP2 associated kinase 1)
- BPESC1 (blepharophimosis, epicanthus inversus and ptosis candidate 1)
- BEX4 (brain expressed X-linked 4)
- BRCA2 (BRCA2 DNA repair associated)
- ATP6V0E1 (ATPase H+ transporting V0 subunit e1)
- DNASE2 (deoxyribonuclease 2, lysosomal)
- HSPG2 (heparan sulfate proteoglycan 2)
- INHBE (inhibin subunit beta E)
- ELN (elastin)
- ARIH1 (ariadne RBR E3 ubiquitin protein ligase 1)
- HLF (HLF transcription factor, PAR bZIP family member)
- CLEC7A (C-type lectin domain containing 7A)
- CCDC40 (coiled-coil domain 40 molecular ruler complex subunit)
- EFCAB14 (EF-hand calcium binding domain 14)
- IDH1 (isocitrate dehydrogenase (NADP(+)) 1)
- GJB3 (gap junction protein beta 3)
- CCDC33 (coiled-coil domain containing 33)
- TCF12 (transcription factor 12)
- KDR (kinase insert domain receptor)
- DCP1A (decapping mRNA 1A)
- ASB4 (ankyrin repeat and SOCS box containing 4)
- DNASE1L2 (deoxyribonuclease 1 like 2)
- PLEKHH3 (pleckstrin homology, MyTH4 and FERM domain containing H3)
- DCAF6 (DDB1 and CUL4 associated factor 6)
- HUS1 (HUS1 checkpoint clamp component)
- CLDN14 (claudin 14)
- KIAA0513 (KIAA0513)
- ITGB3 (integrin subunit beta 3)
- CXCL9 (C-X-C motif chemokine ligand 9)
- ATXN1 (ataxin 1)
- PDE4DIP (phosphodiesterase 4D interacting protein)
- AVIL (advillin)
- POU3F2 (POU class 3 homeobox 2)
- ACO2 (aconitase 2)
- IL12A (interleukin 12A)
- AFF1 (ALF transcription elongation factor 1)
- CD24 (CD24 molecule)
- ELAVL4 (ELAV like RNA binding protein 4)
- ABCG1 (ATP binding cassette subfamily G member 1)
- DSG2 (desmoglein 2)
- KAT8 (lysine acetyltransferase 8)
- GFI1 (growth factor independent 1 transcriptional repressor)
- C14orf93 (chromosome 14 open reading frame 93)
- KIAA0894
- SYDE1 (synapse defective Rho GTPase activating protein 1)
- NRF1 (nuclear respiratory factor 1)
- COCH (cochlin)
- IDH2 (isocitrate dehydrogenase (NADP(+)) 2)
- ARHGEF3 (Rho guanine nucleotide exchange factor 3)
- APOE (apolipoprotein E)
- ASMT (acetylserotonin O-methyltransferase)
- LPGAT1 (lysophosphatidylglycerol acyltransferase 1)
- NOC2L (NOC2 like nucleolar associated transcriptional repressor)
- CCL18 (C-C motif chemokine ligand 18)
- GHR (growth hormone receptor)
- ARHGAP33 (Rho GTPase activating protein 33)
- CYFIP1 (cytoplasmic FMR1 interacting protein 1)
- KRT8P12 (keratin 8 pseudogene 12)
- RPAP1 (RNA polymerase II associated protein 1)
- HBB (hemoglobin subunit beta)
- RADX (RPA1 related single stranded DNA binding protein, X-linked)
- RRN3 (RNA polymerase I transcription factor RRN3)
- PCMT1 (protein-L-isoaspartate (D-aspartate) O-methyltransferase)
- APOC4 (apolipoprotein C4)
- DNAJC6 (DnaJ heat shock protein family (Hsp40) member C6)
- CD55 (CD55 molecule (Cromer blood group))
